Gene set: HLA-DPA1
Species: Homo sapiens
Database: Harmonizome dataset LINCS L1000 CMAP CRISPR Knockout Consensus Signatures
Description: major histocompatibility complex, class II, DP alpha 1. HLA-DPA1 belongs to the HLA class II alpha chain paralogues. This class II molecule is a heterodimer consisting of an alpha (DPA) and a beta (DPB) chain, both anchored in the membrane. It plays a central role in the immune system by presenting peptides derived from extracellular proteins. Class II molecules are expressed in antigen presenting cells (APC: B lymphocytes, dendritic cells, macrophages). The alpha chain is approximately 33-35 kDa and its gene contains 5 exons. Exon one encodes the leader peptide, exons 2 and 3 encode the two extracellular domains, exon 4 encodes the transmembrane domain and the cytoplasmic tail. Within the DP molecule both the alpha chain and the beta chain contain the polymorphisms specifying the peptide binding specificities, resulting in up to 4 different molecules. [provided by RefSeq, Jul 2008] (NCBI Entrez Gene Database, 3113)
Link: https://ncbi.nlm.nih.gov/gene/3113
Set type: gene perturbation
Association: gene-gene associations by differential expression of gene A following perturbation of gene B
Measurement: gene expression by L1000 assay

Increased expression (236):
SSBP2, HERPUD1, CXCL14, MAP7, LCN2, CXCL12, ANPEP, RPS4Y1, CDC20, ECM1, KDM5D, H1-0, SPRED2, AKR1C3, BLNK, LSM5, SELENOP, POU2AF1, SEL1L3, PEG10, IMPA2, HSPB1, AKR1C2, ACAA2, CSRP2,
MT1X, MAOA, PLAAT3, SFRP1, CA12, RRBP1, EIF1AY, SLC3A1, MT1E, CYFIP2, MGLL, TUBB2B, NT5E, TIMP1, CD9, AKAP12, XIC, AKR1C1, SGCE, ANK2, GNAS, IPO13, EMX2, HOXB2, ENPP2,
SCG5, AQP3, SORBS2, ACSL1, RETREG1, PPP1R3C, GNA11, GARS1, QPRT, MEIS1, CHGB, MT1G, TUBB3, TCF4, CTSZ, COBLL1, PCOLCE, OLFM4, ADAMTS1, PDGFD, MT1HL1, RND3, CLU, TSPYL5, UBA1,
CTSC, PFKFB3, IL1R1, GPX3, AMOTL2, ADGRL2, ASNS, BMP4, TCTA, FMO1, AGTR1, LYPD3, GATM, GSTM3, PCK1, KRT7, TUBB2A, PCP4, TTC39A, ARMCX1, SRPX, PBX3, PLIN2, ALDH2, ZNF91,
FBN2, SLIT2, CEP15, FEZ1, TWIST1, ANGPT1, ENPEP, COL9A2, MMP7, ALB, TMSB15A, S100A14, NEBL, PCDH9, QPCT, ABAT, RNPS1, MT1F, KCNE4, MT1H, TP53I3, ADAMTS5, DUSP5, EXT1, FIS1,
BMP2, PDZK1, FHL1, IGFBP5, SQSTM1, BHMT2, ADIRF, DPP4, PPL, CCL21, GSTT1, CCNG2, MZB1, FOXD1, CEMIP2, LRP2, PCBP4, PBLD, PFKP, RFTN1, NEAT1, DUSP4, RTN3, ATP6V1D, TMT1A,
DYNLL1, PDGFC, SC5D, CLEC3B, ZSCAN18, ZIC1, FGFR1, GCH1, MN1, SMAD7, MFAP5, CHI3L1, SLC2A6, MGP, NOTCH1, DDR2, ADCY9, TPBG, BRD4, BDH2, TENM3, RAP1GAP2, SCGB1D2, TNNT1, TMEM131L,
OGDHL, CRABP1, ARID1A, GNG11, TEX10, OSBPL1A, DPYSL2, GSTP1, COLEC12, UCHL1, RRAGD, CLIP2, PDE2A, HIRA, IGFBP3, PRUNE2, SASH1, TJP2, WDR7, KLF6, IRS1, ACSL3, TM9SF3, LIPG, CPE,
VLDLR, CES1, DTX4, ALDOB, TBC1D1, NUPR1, PHGDH, TUBB4B, PLK2, LAMB1, NEFM, RTN2, DNMT3B, EPHA2, RAD23B, ACAT1, INPP5A, BBOX1, NDRG1, CUX1, C14orf132, HILPDA, APLP2, CYP1B1, ASPA,
IGSF3, PRKD2, VPS51, TLE4, KANK2, SPRR1A, CPT1A, ABCB1, CRABP2, RBCK1, MATN2

Decreased expression (228):
MMP12, SERPINA1, MYBPC1, CXCL8, PSMD10, DLK1, LTF, S100A8, MNDA, COPS7A, TMEM158, GJA1, CSGALNACT1, HPGD, CYBB, METRN, MARCKS, COL11A1, CLEC2B, SLC16A1, SOX9, GBP1, TCN1, SPON1, FOLR1,
CHN1, FBXO11, CSF2RB, CCL4, LPAR6, BCL2A1, STXBP2, ENC1, NKG7, ITGA6, TNFSF10, GZMA, DAXX, FCN1, GPM6B, LOX, PCSK6, FGFR3, CLEC5A, TSPAN8, RFC5, CD69, FCER1G, FPR1, GPR65,
NFE2L3, THBS1, JAG1, FABP5, ALOX5AP, CD59, PPBP, GLUL, GPX2, LGALS13, RGCC, ANXA1, MUC4, C3AR1, GIMAP4, FCGR3B, ZNF652, VPS35, DMAC2L, DEFA4, MMP11, FABP7, ECI2, AQP9, BPI,
HEPH, BCL11B, LY96, RALB, GPC3, MAD2L1, STEAP1, TGFBR2, TRIB2, COG7, CHAC1, DIO2, TESC, SKP1, CEBPB, GAS1, NLRP2, TFF3, ACTG2, PLP1, ADORA2B, S100A2, ALDH5A1, ITGAM, NXT2,
PEG3, MICAL2, CARMIL1, COL4A5, ATP5F1C, TREM1, DDX3Y, TAF9B, SERINC5, ALOX5, RNASET2, IKBKE, LST1, CDCA4, CD163, HAT1, IFI44L, CD14, GUCY2C, PDE4B, NHERF1, PFDN4, MUC16, S100P, NPR3,
NRN1, SFRP4, CGA, C1QB, MXRA5, SLC7A5, MB, BTG3, CLCA1, H3-3B, APOBEC3B, PTK2, CX3CR1, ME2, IGFBP1, SCGB1A1, RPA3, CMPK1, DRC9, MCUR1, NCF2, GCK, IPO7, PI3, F3,
FYB1, S100A9, TSPAN6, EXOC5, A2M, LBH, PSMF1, PYCARD, CYB5R4, CD83, FGR, DAZAP2, CD48, ENTPD1, IFI44, ARHGDIB, S100A12, NUDT21, NUDT4, CEACAM8, SMC1A, TYROBP, GZMK, RXYLT1, PTH2R,
HOPX, ITM2A, HSBP1, F2RL1, CETN2, CLEC7A, CANX, FZD5, ABCG2, MS4A3, HSPD1, LAPTM4B, WT1, S100A10, MUC5B, COL21A1, COL1A2, RHOA, CST7, CORO2A, SLC22A4, ADH5, HLA-DQA1, GSTA1, COMMD10,
P2RY13, HBB, EGLN3, RARRES1, ANOS1, FCGR2A, S100A7, ITK, SPARC, CGRRF1, THBD, FCGBP, KLRB1, PRR5L, TTN, PODXL, SET, GDI2, NR4A2, TMC5, CYB561, PADI2, C1QA, UTP14A, KLHL7,
CAPRIN1, ATG5, PRG2
